Organism: Rattus norvegicus
Source: Enrichr library DrugMatrix
Set type: genes differentially expressed in rat or human cells and tissues after a compound
Resource: https://ntp.niehs.nih.gov/drugmatrix/

Up-regulated or higher (362):
Abhd2 Abra Acadl Acat1 Acp6 Actn2 Acyp1 Adh1c Adprhl1 Aifm1 Aldh6a1 Amfr Ankrd13a Apoo Aqp7 Armc10 Arrdc2 Asic3 Atf3 Atp5f1a Atp5mc1 Atp5mc2 Atp5mc3 Atp5mf Atp5po
Baat Bach1 Bag3 Baiap2 Bfar Bhlhe41 Bri3 Btf3 Btg2 C1qb C1qc Camta2 Capg Card19 Cavin1 Cavin3 Cblb Ccl2 Ccl5 Ccn2 Ccng1 Ccnt2 Cct2 Cd14 Cd36
Cd63 Cdk19 Cdv3l1 Cebpd Chchd3 Chpt1 Churc1 Ciapin1 Cidea Cipc Cisd1 Ckm Clic2 Clic5 Clpx Clu Coa5 Commd9 Cops9 Copz2 Coq10a Coq7 Cox17 Cox5a Cox6a2
Crat Cryab Csrp3 Cyb5b Cyp4b1 Dcn Dcph1 Ddx27 Ddx54 Degs1 Depp1 Dgat2 Dhdds Dram2 Ece1 Echs1 Eef1b2 Eef1g Ehd1 Ehd4 Eif3g Eif3h Eif4ebp1 Eif5 Emc3
Enc1 Entrep1 Etfb F3 Fabp4 Fam111a Fam162a Fbln2 Fech Fgl2 Fh Fhl1 Fkbp5 Fmc1 Folr1 Fos Fth1 Gabarap Gadd45a Gatad2b Gbe1 Gda Gfpt2 Glul Got2
Gpc1 Gpcpd1 Gpihbp1 Gstp1 Habp4 Hadhb Hddc3 Herpud1 HIAT1 Hibadh Hipk2 Hmgb1 Hmgn1 Hmox1 Hnrnpk Hprt1 Hspa8 Hspb6 Hspb7 Hspb8 Hypk Id1 Ifngr1 Ifrd1 Igfbp6
Il16 Isyna1 Itgb1 Ivd Ivns1abp Jade1 Kbtbd2 Kcna2 Khdc4 Kiaa1191 Klf9 Klhl41 Kmt5c Lamp1 Lamtor2 Ldaf1 Ldhb Lgals1 Lgals3 Lmcd1 Lmod2 LOC685548 LOC690109 Lrg1 Ltap1
Luc7l2 Lyve1 Lyz2 Map2k5 Mapk8ip1 Mdh2 Med1 Mfge8 Mgp Mif Mrpl3 Mrpl4 Mrpl42 Mrpl43 Mrpl53 Mrps12 Mrps18b Mrps28 Mxd4 Mybpc3 Myl3 Mylk3 Nap1l4 Napa Ndufa10l1
Ndufa3 Ndufa5 Ndufaf3 Ndufaf8 Ndufb5 Ndufb7 Ndufs2 Ndufs6 Ndufv2 Nme2 Nnt Nop10 Npm1 Nr0b2 Nr1d2 Nr1h2 Optn Oxa1l P2rx5 Pacc1 Palm2akap2 Park7 Pcca Pccb Pde4dip
Pdk2 Pdk4 Pdlim1 Pdlim3 Pdp1 Pecr Penk Perp Pfdn2 Pgap6 Pla2g4a Plaat3 Pln Plpp7 Pmpca Pnpla2 Polr2c Ppp1ca Ppp2ca Ppp2cb Prkar1a Psenen Psma2 Psma4 Psmb4
Psmd2 Psmd4 Ptpn11 Pts Pxmp2 Qki Ramp2 Rapgef5 Rbm3 Rbmx Rd3l Resf1 Retsat RGD1561181 Rhoa Rnasek Rnf10 Rock2 Rpl12 Rpl23 Rpl29 Rpl32 Rpl35a Rps10 Rps11
Rps17 Rps3a Rps5 Rps7-ps20 Rps8 Rsrc2 RT1-Da RT1-DMb S100a9 Samm50 Schip1 Scn1b Selenoh Sertad1 Sesn1 Slc25a20 Slc25a4 Slc2a4 Slc6a8 Slc7a6 Slpi Snrpb Snw1 Sod1 Sod2
Sorbs1 Xdh Spop Spsb1 Srgn Stat3 Stmp1 Stradb Stx4 Suclg1 Sult1a1 Sumo3 Tars2 Tbca Tcea3 Tcp11l2 Tfb2m Tgm2 Tgoln2 Timcc Timm23 Timp2 Tm9sf2 Tmem126a Tmem248
Tmem256 Tmem50b Tmem82 Tmod1 Tnfrsf12a Tnfsf12 Tob2 Tomm20 Tpm1 Trim72 Trnt1 Tsc22d1 Tsc22d3 Ttc7b Txlnb Txn1 Txnip Ube2g1 Ubqln4 Ugp2 Uqcrb Uqcrh Usp2 Usp28 Vdac2
Vdac3 Vegfb Vps25 Wbp1l Wbp2 Xirp1 Ybx1 Ybx3 Ypel3 Zfand6 Zfp36l2 Zfp638

Down-regulated or lower (238):
Abi3bp, Acaa2, Acadm, Acta1, Acta2, Actl6a, Adora3, Afg3l2, Akt1, Alas2, Ankrd10, Arap1, Arhgap21, Arid2, Armcx3, Atp1b1, Atp5f1d, Atp5pb, Bckdhb, Bmal1, Bola3, Btbd1, Bzw1, Bzw2, Canx,
Casq1, Casq2, Cav1, Cavin2, Cbx6, Ccdc141, Ccdc80, Cep85, Cfap20, Cggbp1, Clns1a, Col4a1, Col4a5, Col5a1, Col5a3, Col6a1, Col6a3, Cops4, Coq3, Cox7b, Cox8b, Cpt1b, Cs, Ctbp1, Cul3,
Cxcl12, Cycs, Dennd2b, Dennd5a, Dhrs11, Dlat, Dlc1, Dnaaf9, Dnajc15, Doc2g, Dsp, Dusp3, Dynll1, Dyrk2, Efr3a, Egln3, Eln, Emc10, Fads3, Fam120a, Fhl2, Fkbp1a, Flna, G0s2, Gask1b,
Gdi2, Get4, Gja1, Glod5, Grn, Gsta2, Gypc, Hacd1, Hhatl, Hk1, Hltf, Hmga2, Hmgn3, Hopx, Hrg, Hspa5, Hspb3, Htra3, Ibsp, Igfbp5, Immt, Itga7, Kgd4, Lage3, Ldb3,
Ldha, Ldhal1, Lgals3bp, Lix1l, LOC100125365, LOC100910973, Loxl1, Lzts2, Macrod1, Maf1, Map4k3, Marcks, Mavs, Mcrip2, Mef2a, Mfn1, Mfn2, Miga2, Mims1, Mlip, Mmp15, Mrfap1, Mrpl28, Mrps23, Mtus1,
Myadm, Myh11, Myh9, Ncoa1, Ndufb11, Ndufb8, Nedd4, Nexn, Nfib, Nid2, Nlgn2, Nrep, Obscn, Pabir1, Pacsin2, Pcmtd2, Pdia3, Pgam1, Pgk1, Phb2, Phldb1, Phpt1, Pkdcc, Pla2g5, Plpp3,
Plxnd1, Pmp22, Pnrc1, Popdc2, Postn, Ppp1cb, Ppp1cc, Ppp1r14c, Prdx2, Prp2, Prph, Psmb3, Purb, Pyroxd2, Rab11a, Rbpms2, Rev3l, Rhoc, Rhot1, Rnpep, Rpl10, Rpl6, Rps15, Rps19, Rps20,
Rps6, Rrad, Rsad2, Rtl8a, S100a16, Scn7a, Selenof, Selenop, Selenow, Serpinh1, Sert1, Sf3b2, Sh3bgr, Slain2, Slc12a7, Slc25a3, Slc38a2, Slco2b1, Smad5, Snrnp27, Sox18, Sparc, Src, Srsf11, Stard7,
Strip1, Sugp2, Synj2, Tacr1, Tagln2, Tfrc, Tigar, Tjp1, Tmcc2, Tmed7, Tmem14c, Tmem222, Tmem38a, Tmem41a, Tmpo, Tnni3, Tnni3k, Tns1, Tpm2, Tppp3, Tpt1, Trak1, Trim35, Tsc22d4, Tspan12,
Tspan3, Tuba1b, Tubb4b, Unc119, Urod, Use1, Vegfa, Vps51, Wsb2, Xpo7, Zeb1, Zfp219, Zfp36l1

Gene set: Chlorobenzene-500 mg/kg in CMC-Rat-Heart-3d
